# SRF MUT MOUSE GSE1948 CREEDSID GENE 1398 DOWN

Organism: Mus musculus (genes given as human orthologs)
Source: ChEA3 benchmark signatures
Content: genes that go down after a single transcription factor is knocked out, knocked down or overexpressed (GEO study)

Genes (277):
BTF3, PMM1, ABRACL, BASP1, S100A11, PNP, H19, PTP4A1, ACTN1, CLIC1, MYADM, YBX1, CAPN2, RPS7, NDUFA5, SMDT1, NDUFS6, MRPS18B, SLC7A5, ID2, SSR3, CDC20, CKAP2, PPP1R18, PERP,
CRIPT, KDM3A, VAMP8, COPS9, RPS26, CDK9, TPT1, TMOD3, ID1, PHGDH, LMAN2, NDUFB8, ZMAT3, SLC2A1, UQCC2, GBX2, RPS28, SOX11, DSTN, UQCR10, PSMD14, FERMT2, HMGA2, XPO7, SF3B5,
EIF4A3, F2RL1, RPS2, TSPAN4, DMTN, ARF1, EIF3K, SH3BP1, CDC42SE2, CDC42, BAX, NOMO1, NFYB, ARL2BP, TUBA1A, NDUFS5, ANXA3, NDUFB7, RPL36, CKAP4, TAGLN, RPL13A, MRPS24, TUBA1C, ID3,
ASAH1, ANKRD10, RAC1, CTSD, RPS23, RHOB, NDUFA7, SNRPG, DNAJC8, EEF1A1, HSPB2, TMED9, TPM4, PMP22, ACTA2, NOP10, ARHGDIA, PSMD1, EIF3G, SENP3, ACTR3, APP, ATOX1, PLEKHB2, KRT8,
SUCLG1, UBB, KRT19, B2M, C12orf57, MPRIP, ILK, WLS, SF3B6, RNF181, AP2M1, SEC61B, NEDD8, PCOLCE, TCF15, COX7A2, CCN1, TMSB4X, ESD, SDHD, CYBA, UQCRQ, JUND, ITM2B, KLF5,
TRAF4, MARCHF5, GTF2F2, ANXA2, LPP, ACTA1, SEPTIN7, LGALS1, CD81, SAT1, TNPO2, SERPINH1, UBE2R2, CD24, TMSB10, BRK1, HCFC1R1, KRT18, TSC22D1, TIMM8B, AKR1A1, SEC13, FLNB, SUGT1, FGF4,
BCAR1, GADD45B, DCAF13, DSP, RPLP0, PRNP, PTOV1, RCN2, MYL12A, PSMB1, CSRP1, MTCH1, CYC1, CYB5R3, PLP2, UQCRH, SNU13, YWHAZ, RPL37, GSN, PLK2, CLDN6, CSDE1, H2AC16, ARPC2,
ATG2A, GRK6, ERP29, ATP1B3, RPL19, DYNLL1, CKS1B, COL4A1, F11R, COPS3, SEC61G, PHLDA3, SPRR2G, S100A10, RRAGA, SLC7A7, LLGL2, CALM1, PEG3, GNG10, VMP1, HAT1, SFN, COG6, RPS3,
MAPK6, CSF1, CSTB, CAPZB, ANXA1, EMP1, NISCH, ATP5MK, COA3, GSTO1, CDC123, LAPTM4A, MBD3, ITGB1, NOCT, BTG2, HSP90AB1, H2AC6, PLIN2, GORASP2, MARCKSL1, POMP, HINT1, ESYT1, COPE,
MFGE8, BDNF, MYO1C, POLR2G, LAMC2, NDUFA11, MDM2, CDC37, PSMA5, TPM3, HYAL2, MYL12B, ABCF1, CHMP2A, S100A6, FKBP8, PHLDB2, UBE2N, GLRX3, PTP4A2, SUMO1, PKM, GNAS, SPARC, VPS28,
HMGN1, KDELR1, CAPNS1, BCAP31, DDT, GNG5, NDUFC1, TOP1, PTMS, CYTH2, RPL6, SSRP1, ATP5F1E, DSCAML1, SNRPC, DUSP9, MIDN, TUBA1B, VPS29, PFN1, CCN2, MRPL35, BUD31, DCTN3, SEM1,
CBFB, GNB2
